# ABHD14B

Organism: Homo sapiens
Source: CM4AI KOLF21J CRISPRi Gene Perturbation Atlas, Harmonizome

Up-regulated genes (272):
R3HDML, CTAGE1, PRRT4, ADGRG5, GSC, JSRP1, POU3F2, CAPN14, IL7R, ARHGAP20, CCN6, CACNG1, MT1F, SCNN1B, GABRA2, RUFY3, KCNK2, SLCO2B1, CD1D, FXYD3, TNFSF4, SHOX2, FOXL2NB, PPP1R3A, SDSL,
STRC, NUP155, ULBP3, EPO, OR7A17, UPP1, NRROS, ILDR1, BICRAL, DNAL1, NDST4, ZNF560, NDUFB1, SLC38A9, FREM2, ATP13A4, CATSPERD, WDR38, C9, MAPK8IP2, ISL2, NMUR1, PCDHA11, MEX3B, UCN,
ZNF703, PDZRN3, GRHL3, SULT1A4, MST1R, NGLY1, CYLD, STAB2, CYP7B1, TMEM67, NMBR, S100A2, P2RY8, CAMK2B, BCAP31, LONRF3, IQCN, HLA-DMB, GTF3C1, SAP25, TMEM106B, DAP3, ZFP92, MAML3, EPOP,
OTOA, CNR2, MROH2B, UNC13C, ZNRF2, MAT2A, H3C13, CBLIF, ROM1, NDUFAF1, SLX1A, STARD6, UPK3B, SLC9B1, PRR35, FOXG1, SULT2B1, LTF, TRAF5, F2RL2, ABCB1, DUOXA1, DPRX, THSD1, NKRF,
ARMH2, SPINK13, SCARB1, HBA2, RPA1, NGFR, NAA16, ASGR2, GOLGA6L10, RAB44, NPHS2, CYB5R2, ITGA10, SNRPD3, FAM240C, RASEF, ITGB1BP2, KCNT1, NYX, CRTAM, POU5F2, CELF6, DNAH8, HES4, KY,
CTBP1, PRNP, SH3TC2, KCNA5, CD200R1L, ADIPOR1, USH1G, SMIM43, SCIN, PMPCA, P2RX1, OR6A2, MRPL33, LRRTM2, USP13, WDR87, IER2, CLEC4G, SHD, SHISA8, GALNT10, MROH8, CTF1, ACRBP, FSHR,
IDUA, HIGD1C, MAP3K7CL, FABP12, PTGDR, PITX2, PLA2G12B, LRCOL1, OAF, BFSP2, SLC30A4, NUPR1, SGK2, FUT3, MASTL, UCP1, PTGS1, ZDHHC17, IBSP, CALHM3, C11orf98, DNAJC22, GOLGA6L7, DKK2, TMEM86B,
IZUMO2, NAT16, APLNR, KCNH1, NXPH3, BRCA2, IL23R, ZNF366, HTR1E, OR2D3, TBC1D3L, COQ7, COX8C, PKD1L1, FAM90A12, TM4SF19, FAM187B, SFTPB, LRRC71, PIWIL1, CPHXL, RSBN1, THEMIS, PDE6A, P2RY13,
SLC2A2, LAG3, SLC5A9, ASAH2, ADAP1, NLRC3, ATF5, KLHDC8A, OR4D1, ZNF10, LCN12, TMT1A, IL17B, SPAG8, PRPH, API5, GUCY1A2, SV2A, SLC71A2, IL18R1, CFAP95, CD164L2, TNFSF13B, PAX6, KCNK15,
METTL3, LPO, KLK4, STX3, INO80E, APOO, MAP3K6, MYOCOS, MVB12B, SLC9A2, CLCNKA, SLC10A4, ZNF804A, PKP1, SPATA9, GFRA3, TMEM132D, PCDHA7, P2RY2, COXFA4L3, S100Z, NPIPB7, PIH1D2, P2RX3, TMEM215,
ZNF45, ALX4, TGM2, HRG, CYP27B1, RNF31, GFM1, OSBPL8, CCR7, FADS6, KLB, PAX5, TSKS, POTEJ, HRCT1, C2orf78, NUDT12, APBA3, SART1, RIPK3, FCER1A, TSHZ1
